CRCGN014_HEPG2_3H:D16
Homo sapiens, Harmonizome dataset Carcinogenome Chemical Perturbation Carcinogenicity Signatures

trichlorofluoromethane 40.0 um perturbation at 3 h in HEPG2 (Carcinogenome)

Set type: small molecule perturbation
Association: gene-small molecule perturbation associations by differential expression of gene following small molecule perturbation
Measurement: gene expression by L1000 assay

Increased expression (18):
MLLT11, ABCC5, NUDT9, CBR3, HOXA10, BAMBI, ADGRE5, ANO1, MSRA, CXCL2, ZNF589, CSK, HERC6, ST3GAL5, PLSCR1, GSTZ1, ABHD4, ABHD6

Decreased expression (16):
LDHD, GOLT1B, CDC20, YME1L1, VAT1, NFKBIA, NGRN, CCNB2, UBE3C, CNDP2, PCNA, LAP3, NVL, FGFR4, ST6GALNAC2, VEGFD
